Organism: Homo sapiens
Source: Harmonizome dataset CM4AI KOLF21J CRISPRi Gene Perturbation Atlas
Set type: gene perturbation
Association: gene-gene perturbation associations by differential expression of gene A following perturbation of gene B
Measurement: gene expression by RNA-seq

Increased expression (245):
SSC5D, UTS2B, C10orf90, MCHR1, TMCO6, TSKS, MUC20, NOS2, LRRIQ3, NPAS4, KLB, CHRM4, CELF6, CNTN6, HORMAD1, HORMAD2, HSPB2, FAM90A26, EDN3, CHADL, TNR, TBPL2, CCNI2, AQP7, CACNG3,
GNLY, SLC46A2, KLRK1, MYBPC3, TMEM244, PRSS41, HEATR9, BTN1A1, BHLHA9, MUC6, MGAM2, C8orf48, CXorf65, HBA1, LGALS4, ACY3, MAS1, NWD2, TMEM132C, DEFB105A, KIAA1755, SLC10A6, SGCA, RNASE9, BMP3,
TDRD9, ASB14, SPINT3, TDRD1, TTLL2, LCN12, CELA1, CX3CR1, FOXJ1, SETSIP, HBZ, BTBD19, OR1R1, H3-5, VSIR, IRAG2, SPATS1, PCDHGA9, TCERG1L, OTOR, STX11, KRT80, COXFA4L2, PLAAT4, GASK1B,
FAM90A12, CIMIP2B, KIF1C-AS1, REELD1, RHEX, H3C3, GSTT4, ATP5MGL, VXN, DNAI7, TMPRSS5, IFIT1B, MAL, LOC128125816, TMIE, PCDHA2, FOXD1, ACOT4, RS1, CFHR3, PDE6C, CHRNG, TLR4, MYH13, C10orf53,
DOK7, DLK2, OOSP1, CLEC17A, NR0B1, S100G, SLC12A3, PRR18, C1QTNF1, IZUMO3, SPI1, SST, CLDN34, SLC13A2, DNAJB13, ABCG8, KRTAP5-11, NPIPB15, MBOAT4, SLC6A12, KLK6, CYBB, DSC1, SCGB1A1, TBX1,
KIF4B, PTGDS, PLGLB1, EBLN1, RAB40AL, MUC15, COX7B2, SHISA8, ISLR, URAD, PCDHGA7, POU2AF1, TRADD, HPD, WFDC1, PKHD1L1, CLRN1, OR9A4, AQP4, GRIN3B, ADORA3, RAD51AP2, SIL1, RGS4, MYOZ2,
PDK4, ROS1, FAIM2, HPGDS, C22orf31, CEACAM20, SYT5, TEX29, CHRDL2, NLRP9, LOXL4, ICAM4, IRX4, GHRH, FOXS1, ITGAM, ORM2, ADAM29, APOL4, MT1A, ACTR3C, LST1, ANKRD30A, PADI6, CMPK2,
HPS5, TBC1D31, PARPBP, TUBA4A, FAT4, ZFR, DCAF4L1, SPATA45, MOG, COG1, MAST1, VWA3A, RESF1, FTSJ3, BEND5, COL1A1, NKPD1, LMTK3, ERMARD, EMC8, GAN, ZNF333, TUBB6, UTP11, LAT2,
SRRM1, APBB1, G6PD, PRKCZ, PRKAG2, FAM78B, CHIC1, ONECUT2, ANKFN1, ZNF410, HIGD1A, STK36, LPA, NUDT2, MGAT5, FBXO25, CDK15, UBE4A, TNFRSF1B, XNDC1N, GLB1L2, HCFC1R1, SLC4A5, RIT2, SAXO5,
CCN3, FRMD5, TMPRSS11E, BNIPL, NEK7, FAM131B, ARHGAP23, PRPS2, EME2, HIKESHI, MYL11, RP2, TTF2, MAP3K7, AQP5, BCAT1, SNN, XRCC2, CDK16, EPHA4

Decreased expression (113):
SLC13A5, WBP2NL, SPDYE17, SFRP4, TMEM175, PSD4, CR1, CA3, CMKLR2, ULBP3, LAMC1, GNG8, TNFSF9, MAGEA4, COX7A1, BTC, CYP2C19, C1orf116, PRSS36, UNC13C, DPPA3, GUCY2F, EPHX4, PARP10, PCDHB14,
PCP4L1, EPHA10, MINDY4B, LAMA4, SDR42E2, SLC2A9, GSG1L, ADAP1, SMPD3, ADAMTS18, CRHR2, NIPAL4, ANKRD65, NFIX, THEM6, SDC2, MTERF3, ZSCAN20, MED20, GAMT, YEATS2, RIT1, ATMIN, NETO2, HIF1AN,
SYNJ2BP, ISCA2, ARHGAP11A, SPTLC1, CBLN1, CATSPER4, C5orf58, ZMPSTE24, METTL27, CCDC50, UBE2V1, EEF1A1, PTN, KANSL3, CLEC2D, GTF2I, PSD3, FABP7, PSMB5, LGALS3BP, RIOK2, DDX39A, FGFR3, ATP2A3, HSPA8,
RUNX1, ZNF34, PCSK5, CRLS1, STARD9, BAIAP2L2, CKS2, CAPN5, CIBAR1, HTRA3, BCL6B, AHSP, DCLK3, LATS1, PPP2R3A, EIF3L, SLC35F5, HERC5, TATDN2, DGKQ, PRKCG, RNF144A, EIF2D, SPMIP5, ADAM22,
MET, HEY2, AMIGO2, B2M, SNTB1, RPGRIP1, WBP11, HMCES, SUMO3, CAV2, FANCC, RASGRP1, HOMER2

Gene list: CCNT2
cyclin T2. The protein encoded by this gene belongs to the highly conserved cyclin family, whose members are characterized by a dramatic periodicity in protein abundance through the cell cycle. Cyclins function as regulators of CDK kinases. Different cyclins exhibit distinct expression and degradation patterns which contribute to the temporal coordination of each mitotic event. This cyclin and its kinase partner CDK9 were found to be subunits of the transcription elongation factor p-TEFb. The p-TEFb complex containing this cyclin was reported to interact with, and act as a negative regulator of human immunodeficiency virus type 1 (HIV-1) Tat protein. A pseudogene of this gene is found on chromosome 1. Alternate splicing results in multiple transcript variants.[provided by RefSeq, Dec 2010] (NCBI Entrez Gene Database, 905)
